# BRD-A81177136_-666_MCF7_24.0_h_10.0_um

Organism: Homo sapiens
Source: Harmonizome dataset LINCS L1000 CMAP Signatures of Differentially Expressed Genes for Small Molecules
Set type: small molecule perturbation
Association: gene-small molecule associations by differential expression of gene following small molecule perturbation
Measurement: gene expression by L1000 assay

Increased expression (19):
1060P11.3, ABLIM1, ALCAM, ASNS, BEX1, CALB1, CAV1, DDIT4, GSTA1, KCNJ16, MPO, PDGFD, RNF128, SERPINA1, SIRPA, SLC38A1, TAGLN, TRIM2, VEGFA

Decreased expression (7):
PLAC8, EIF5A, UGCG, FOLR1, RPL27A, EFNB2, RPS11
